CPC011 PC3 24H-honokiol-10.0
Homo sapiens, Enrichr library LINCS L1000 Chem Pert

Set type: genes differentially expressed after treatment with a drug or compound
Resource: https://clue.io/

Up-regulated or higher (34):
ADH5, AKAP13, AKT1, ANKRD12, AP1M2, ARHGAP19, ARHGEF3, ASRGL1, ATF1, BMAL1, CDKN2D, CENPN, CRY2, DRD1, GADD45B, GAS2, GIT2, HLTF, IFT122, IGFBP1, KLF3-AS1, LAMB4, NPEPL1, PKLR, PTK2B,
REEP4, RETREG2, RFC5, RPA1, RRAGA, RREB1, SLC27A3, SNCA, VAV3

Down-regulated or lower (10):
ANO10, ATG3, ATP6V0C, CHD8, CLCNKB, CNOT7, IGHM, LILRA5, MTMR7, NPR2
